Organism: Homo sapiens
Source: CM4AI KOLF21J CRISPRi Gene Perturbation Atlas, Harmonizome

Up-regulated genes (257):
MRLN, SIT1, LDHC, TREH, SPATS1, TMEM14C, PRR20G, PHIP, DPP6, LARGE2, NEK9, DDX53, PSIP1, CLDN22, C15orf62, TEKT2, ESR1, LOC122526780, DAZL, ZNF488, TMEM191C, SPTAN1, SHISA8, MINDY3, SPMIP2,
VSIG10L2, SLC22A24, UQCRC2, RASAL3, GSKIP, C4A, AMIGO1, CYP2A6, GLUD2, PDP2, MAS1, TSTD2, LRRK2, CD22, MS4A4E, PCDHGB1, YIF1B, SOX21, NTRK2, SNX31, CRYBB2, CTNNA1, ALDH1A2, SLC9A3, SPINK4,
DCST1, C16orf46, KLK2, AP3B2, MOGAT3, H3C7, PTPRF, SLC28A1, ABCB11, EPSTI1, GALNT9, NAMPT, CCER2, FGF5, CPN2, TRIM31, GLT1D1, DNMT3L, IL1A, USP26, NUDT15, AP4S1, CTAGE9, EBNA1BP2, IAPP,
LRRN4CL, JHY, SLC23A3, XCR1, PMCH, KCTD8, ATG5, VOPP1, UBE2N, NPIPB8, NFXL1, SLC5A9, LOX, ARL5A, NOD2, NIM1K, DPRX, CFAP65, NPIPA6, NIFK, ATL2, GABARAP, EXOC3L4, SAMD5, CACNA1S,
ZBTB26, ATP4B, HEPHL1, ERAP2, WNT9B, GFAP, TSPAN16, ACOX2, KCNK3, MIEF2, TRPV5, NR1I3, PARVG, CYP2E1, C5orf58, LRRC3, IQGAP3, ADGRF5, FAM50B, C11orf96, S100A10, UBE2G2, YY2, CFAP53, TAS2R20,
SH3TC2, AGTR1, TIAM2, HEATR9, EPB42, KIF12, CFAP99, GNG5B, DND1, MID1IP1, AGBL4, ERI3, GLRA3, HAVCR1, CDHR4, PCP2, KIF5B, ANXA2R, SAP25, DNAAF6, AQP4, NTRK1, RAG1, LPAR1, BCL2L15,
MUC5B, MAPK11, ASCL2, GNRHR, APOD, FMO2, APOA5, SLC17A1, CABP4, PRKCA, PPP1R12C, IL21R, TBC1D10C, SERPINA5, NAT2, COL2A1, ZNF493, SCLT1, CBLN3, RBM24, RPL11, RPL39, SHC4, DEFB131B, ALX1,
CAPZA2, ABR, NPC1L1, FGFR1OP2, IL11RA, DMP1, ADGRE3, BTNL3, EPHX2, USP36, ZNF652, CHRFAM7A, PRSS54, SMN1, SERPINB8, CCNA1, CFAP107, TRPC7, DHX36, TRIAP1, CDX2, TSN, CELA3B, LYRM7, CORO1A,
SLC39A11, NPRL2, TTC36, MYOC, GAPDH, OXER1, GPR78, APLN, MLIP, NFKBIE, PIK3R6, GPR21, ZNF492, SLC5A11, CD302, LHX3, ICAM2, BNC1, PXDC1, CD34, OSTN, HTR1B, CYP3A43, CSAG3, PSORS1C2,
IL12RB1, RFX6, MLN, LY96, SLC8B1, PSMD11, ACAP2, KCNG1, ERGIC2, OR11A1, ZNF281, TAS2R46, PNPLA1, DDX31, RDH16, GPR142, GH1, FSD1L, ADGRG3, ZFP92, CPXM2, ABCA9, TUSC2, DRICH1, RTL5,
C3orf80, CCL25, LOC102723564, NOTCH2NLC, ATP5PD, HMGCS2, LONRF2

Silenced gene: BPNT1
